LJP008 A549 24H-VE821-10
Homo sapiens, Enrichr library LINCS L1000 Chem Pert

Set type: genes differentially expressed after treatment with a drug or compound
Resource: https://clue.io/

Up-regulated or higher (16):
- AKR1C1 (aldo-keto reductase family 1 member C1)
- AKR1C2 (aldo-keto reductase family 1 member C2)
- APP (amyloid beta precursor protein)
- ASNS (asparagine synthetase (glutamine-hydrolyzing))
- CD44 (CD44 molecule (IN blood group))
- CLGN (calmegin)
- GNPDA1 (glucosamine-6-phosphate deaminase 1)
- NQO1 (NAD(P)H quinone dehydrogenase 1)
- PTGS2 (prostaglandin-endoperoxide synthase 2)
- SCGB1D2 (secretoglobin family 1D member 2)
- SCGB2A1 (secretoglobin family 2A member 1)
- SOCS2 (suppressor of cytokine signaling 2)
- STEAP3 (STEAP3 metalloreductase)
- STK26 (serine/threonine kinase 26)
- TRIB3 (tribbles pseudokinase 3)
- VAT1 (vesicle amine transport 1)

Down-regulated or lower (20):
- LEF1 (lymphoid enhancer binding factor 1)
- ID2 (inhibitor of DNA binding 2)
- SERPINE1 (serpin family E member 1)
- MGP (matrix Gla protein)
- RGS1 (regulator of G protein signaling 1)
- RUBCNL (rubicon like autophagy enhancer)
- LRRN3 (leucine rich repeat neuronal 3)
- MMP9 (matrix metallopeptidase 9)
- EFEMP1 (EGF-like fibulin extracellular matrix protein 1)
- RPA3 (replication protein A3)
- NGRN (neugrin, neurite outgrowth associated)
- SELL (selectin L)
- HOXC6 (homeobox C6)
- SPARC (secreted protein acidic and cysteine rich)
- IL7R (interleukin 7 receptor)
- DKK3 (dickkopf Wnt signaling pathway inhibitor 3)
- TRBC1 (T cell receptor beta constant 1)
- CDH2 (cadherin 2)
- COL5A1 (collagen type V alpha 1 chain)
- PLA2G2A (phospholipase A2 group IIA)
